Organism: Homo sapiens
Source: Harmonizome dataset LINCS L1000 CMAP Signatures of Differentially Expressed Genes for Small Molecules
Set type: small molecule perturbation
Association: gene-small molecule associations by differential expression of gene following small molecule perturbation
Measurement: gene expression by L1000 assay

Increased expression (59):
ACSL3, CIAO3, HBB, CRIP1, OLFML3, ME1, ZDHHC11, TMEM100, HMGCS1, ZNF586, RALGDS, MN1, FDFT1, TUBA1A, DDIT4, EXT1, JUP, LIMCH1, CDH1, PCDH17, LPCAT1, SPARCL1, CHMP4A, SC5D, PNMA2,
TYROBP, CCNG2, FASN, AK4, DHCR24, DHCR7, SCD, PPP1R3C, PENK, PAIP1, SQLE, REEP1, MSMO1, NPY1R, PLEKHA5, FGG, ITM2C, DHRS2, GLUL, ACAT2, MAGED2, PTPN13, NRIP3, UCHL1, DNAJC12,
1060P11.3, ZSCAN18, LGR4, BASP1, MBOAT7, HMGCR, HILPDA, S100A8, TXNIP

Decreased expression (53):
- ACTN1 (actinin alpha 1)
- AKAP12 (A-kinase anchoring protein 12)
- ANXA3 (annexin A3)
- BACE2 (beta-secretase 2)
- CALD1 (caldesmon 1)
- CCN1 (cellular communication network factor 1)
- CCN2 (cellular communication network factor 2)
- CCT2 (chaperonin containing TCP1 subunit 2)
- CD27 (CD27 molecule)
- COTL1 (coactosin like F-actin binding protein 1)
- CTPS1 (CTP synthase 1)
- CXCL8 (C-X-C motif chemokine ligand 8)
- DDX21 (DExD-box helicase 21)
- DUSP6 (dual specificity phosphatase 6)
- EIF5 (eukaryotic translation initiation factor 5)
- ELL2 (elongation factor for RNA polymerase II 2)
- EREG (epiregulin)
- ETS2 (ETS proto-oncogene 2, transcription factor)
- FERMT2 (FERM domain containing kindlin 2)
- FOLR1 (folate receptor alpha)
- FOSL1 (FOS like 1, AP-1 transcription factor subunit)
- GASK1B (golgi associated kinase 1B)
- HBEGF (heparin binding EGF like growth factor)
- ID1 (inhibitor of DNA binding 1)
- ID3 (inhibitor of DNA binding 3)
- IER3 (immediate early response 3)
- IFI16 (interferon gamma inducible protein 16)
- IFRD2 (interferon related developmental regulator 2)
- IKZF1 (IKAROS family zinc finger 1)
- LAPTM4B (lysosomal protein transmembrane 4 beta)
- LEF1 (lymphoid enhancer binding factor 1)
- LTF (lactotransferrin)
- MBNL2 (muscleblind like splicing regulator 2)
- NOP16 (NOP16 nucleolar protein)
- PDLIM5 (PDZ and LIM domain 5)
- PPIF (peptidylprolyl isomerase F)
- RCAN1 (regulator of calcineurin 1)
- SAT1 (spermidine/spermine N1-acetyltransferase 1)
- SDC2 (syndecan 2)
- SERBP1 (SERPINE1 mRNA binding protein 1)
- SOX4 (SRY-box transcription factor 4)
- SOX9 (SRY-box transcription factor 9)
- STK17A (serine/threonine kinase 17a)
- SYNCRIP (synaptotagmin binding cytoplasmic RNA interacting protein)
- TCN1 (transcobalamin 1)
- TFF1 (trefoil factor 1)
- TGFBR2 (transforming growth factor beta receptor 2)
- TJP2 (tight junction protein 2)
- TLR4 (toll like receptor 4)
- TPM1 (tropomyosin 1)
- TRAC (T cell receptor alpha constant)
- TUBB2A (tubulin beta 2A class IIa)
- WDR1 (WD repeat domain 1)

Gene set: BRD-K15791587_-666_HEPG2_6.0_h_10.0_um
